Tnf Superfamily Member Costimulation GSE146135 2
Mus musculus, Enrichr library RNAseq Automatic GEO Signatures Mouse

Study: GSE146135
Set type: genes differentially expressed between conditions of a GEO RNA-seq study

Up-regulated or higher (250):
1810049J17Rik, 4930523C07Rik, Ache, Adap1, Adcy6, Adgrg1, Adm, Adora2a, Aff3, Agpat1, Ap1m2, Armc5, Dok1, Atmin, Atp11a, Bace2, Basp1, Batf, Bcl3, Bcl7c, Bhlhe40, Birc2, Brd2, Brpf1, Cacnb3,
Capn5, Carmil3, Casz1, Cavin1, Cbx4, Ccdc6, Ccr7, Cd70, Cd81, Cd82, Cd83, Cercam, Cgas, Chst11, Clcn5, Cldnd1, Clmb, Cntnap1, Col1a2, Colq, Coq8a, Cpox, Crispld2, Ctsz, Cul7,
Cyba, Cyfip1, Dcaf15, Dctn1, Dennd4a, Dennd5a, Dgat2, Dhrs3, Dlgap3, Dohh, Dynlrb1, Edf1, Efna2, Ehbp1l1, Ehd1, Etv6, Fas, Fbrs, Fbxl15, Fbxl19, Flnb, Fnbp1l, Fth1, Gad1, Gadd45b,
Gadd45g, Glud1, Gm11225, Gm15427, Gm5541, Gm9794, Gna12, Gpr132, Grap, Grk2, Gypc, Hivep1, Hmga1, Hnrnpa0, Hsf2, Hspg2, Icam1, Idi2, Ifrd1, Igsf3, Inf2, Irf2bp2, Irf5, Itpk1, Jade2,
Jarid2, Jun, Junb, Kcnh2, Kcnj15, Kcnk6, Kctd17, Kdm2b, Kif13b, Lad1, Laptm4b, Lgals3bp, Lipe, Loxl4, Lst1, Ltb, Ly75, Madcam1, Map3k8, Marchf3, Med11, Mex3a, Mif, Mknk2, Mlf2,
Mob3a, Mov10, Mreg, Mrpl14, Myl12b, Myo1c, Myo1g, Myo1h, Ncf4, Ndrg2, Necap2, Nfkb2, Nfkbia, Nfkbib, Nfkbie, Niban3, Npc1, Nr2f6, Oaf, Parp8, Penk, Pglyrp2, Pias4, Piezo1, Pim3,
Plagl1, Plcb3, Plekhg5, Plxnc1, Pnpla2, Pofut1, Ppp1r16a, Prkcd, Psd, Psmb10, Psme1, Psme2, Ptms, Ptov1, Ptpn1, Pwwp2b, Rab27a, Rap1gap, Rassf2, Relb, Rims3, Rnf126, Rnf19b, Rnf43, Rora,
Rplp2, Rps12-ps3, Rps19, Rubcn, Sac3d1, Samd4b, Sbf2, Scand1, Scin, Scn5a, Sdc4, Sec14l1, Sema4a, Serpina3g, Sh3bp1, Sh3pxd2b, Slc2a6, Slc39a6, Snx11, Sp6, Spata31d1b, Spr, Sptb, Sri, Ssbp3,
Sspo, Stat1, Stat4, Stub1, Stxbp1, Syngr2, Sytl1, Sytl3, Tamalin, Tap2, Tapbp, Tapbpl, Tarbp2, Tbc1d10a, Tcf7l1, Thy1, Ticam2, Timm13, Tle3, Tmem123, Tmem243, Tmem63b, Tmem63c, Tnc, Tnfaip3,
Tnfrsf11a, Tnfsf15, Tnfsf8, Tnip1, Traf1, Traf4, Trat1, Trim35, Triobp, Trp53i11, Tspan3, Ttyh3, Vars1, Vcam1, Vegfc, Vps18, Vps72, Whrn, Wnt10b, Wnt3, Zbtb46, Zfp219, Zfp622, Zfp771, Zmiz2

Down-regulated or lower (250):
1110032F04Rik, 1600014C10Rik, Abcg3, Ablim1, Acap1, Add3, Alcam, Angptl2, Ankrd44, Ankrd55, Antxr2, Arhgap25, Arhgap4, Armcx3, Asb2, Atosa, Atp11b, Atp1a2, Atp2b1, Azi2, Bach2, Bclaf3, Bltp1, Bmi1, Cab39,
Capg, Card6, Cblb, Ccr2, Ccr5, Cd101, Cd28, Cd3e, Cd40lg, Cd9, Cdh23, Cers6, Chm, Clk1, Cobll1, Col15a1, Cpt1a, Ctla2a, Ctsw, Cxcr6, Cyp2s1, Cyth4, D630039A03Rik, Dcaf17, Dcp2,
Desi2, Dgkh, Dip2c, Dnmt3b, Dpysl2, Dusp6, Eeig2, Egr2, Elovl6, Emp1, Entpd1, Epcam, Epcip, Ephx1, Epsti1, Ext1, F2r, Fgf2, Fgl2, Fnip1, Foxp1, Frmd6, Galnt11, Gcnt1, Gimap4,
Gimap5, Gimap7, Gimap9, GM11518, Gm2026, GM20388, Gm45062, Golga7, Gpm6b, Gpr146, Gripap1, Gstm1, Gvin1, Gvin2, Gvin4, H2-T24, Hivep3, Cpd, Hsd11b1, Hsd17b12, Ifi203, Igfbp4, Ikzf3, Il10, Ints4,
Irag2, Isg20, Itga6, Itgb7, Itih5, Itm2a, Izumo1r, Kat2b, Kbtbd11, Kcnf1, Kctd12b, Kctd14, Mpp1, Klhl6, Lair1, Lamb3, Lclat1, Lgals3, LHFP, Lims1, Lipa, Lonrf3, Maf, Malt1, Mapre2,
Mbnl1, Mcoln3, Mgat5, Mgst2, Mical2, Mlec, Mndal, Msn, Myo1e, Nav1, Ndrg3, Nek7, Nfkbid, Nopchap1, Cnp, Nqo2, Ntaq1, Osbpl9, Pdcd1, Peli1, Phactr2, Pigr, Pik3ca, Pik3cg, Pip5k1b,
Pitpnc1, Plcg1, Pou2af1, Ppip5k2, Ppp1r3b, Ppt1, Prdm1, Prg4, Prkch, Prkcq, Cap1, Ptger3, Ptk2b, Ptpn12, Ptpn22, Ptprc, Ptpre, Ptprj, Tns1, Qser1, Rab11fip4, Ramp1, Rapgef6, Rasgef1b, Rassf8,
Rc3h1, Rcan3, Rcbtb1, Rem2, Retreg1, Rgs10, Rgs3, Rhoq, Ripk3, Rnf149, Rps12l1, Rreb1, Samtor, Sardh, Sdcbp, Sec24d, Sgk3, Sh2d1a, Sh2d2a, Sh3bgrl2, Sh3kbp1, Sidt1, Slamf7, Slc17a8, Slc18a2,
Slc22a2, Slc25a23, Slc36a4, Slc37a2, Slc44a2, Lat2, Slc9b2, Xdh, Specc1, Spin2c, Sptbn1, Srgap3, St8sia1, Stk17b, Stk38l, Synpo, Syp, Tasp1, Tbc1d14, Tbl1xr1, Tgfbr1, Thumpd2, Tle4, Tmem135, Tmem154,
Tmem156, Tmem229b, Tmem71, Tmod1, Tnf, Traf3ip3, Trbv20, Treml2, Trim30a, Tspan14, Tspan4, Ttc3, Ttc39b, Twsg1, Txk, Ubash3b, Usp6nl, Vav1, Vps54, Xbp1, Zdhhc20, Zfp595, Zfp780b, Zfp932, Zfp97
